Organism: Homo sapiens
Source: Harmonizome dataset NIBR DRUG-seq U2OS MoA Box Gene Expression Profiles
Set type: drug perturbation
Association: gene-drug perturbation associations by differential expression of gene following drug perturbation
Measurement: gene expression by RNA-seq

Increased expression (3):
- TMEM258 (transmembrane protein 258)
- FAU (FAU ubiquitin like and ribosomal protein S30 fusion)
- UBC (ubiquitin C)

Decreased expression (1):
- SAMD4B (sterile alpha motif domain containing 4B)

Gene list: AB-28-BT90_0.01uM
Dose=0.01uM, N-[3-[4-(2-fluorophenyl)piperazin-1-yl]propyl]quinoline-8-sulfonamide, Angiogenesis Inhibitors;Aquaporin 1 (AQP1) Inhibitors targeting AQP1 (Novartis, 5307948)
Link: https://pubchem.ncbi.nlm.nih.gov/compound/5307948
